# COX6A1

Organism: Homo sapiens
Source: CM4AI KOLF21J CRISPRi Gene Perturbation Atlas, Harmonizome

Up-regulated genes (233):
ABCC2, ABRA, ACSM1, AGTR1, AK6, AKR1B10, ALDH8A1, ANXA2, AQP9, ARHGAP15, ASIC3, BBLN, BLMH, BTBD19, BTK, BTNL9, C15orf62, C1QTNF1, C1QTNF2, C1QTNF5, C6orf52, C7orf33, CA9, CABCOCO1, CACNA1S,
CAMK2B, CAPN14, CCDC12, CCDC144A, CCDC166, CCNI2, CD5, CDCP2, CDK1, CEACAM16, CEACAM21, CHRDL2, CHRNG, CHURC1, CIMAP1A, CIMAP2, CLDN16, COPZ2, CPO, CRX, CRYGN, CSF1R, CST5, CSTL1, CTAGE1,
CTBP2, CTSS, CTSW, CTXND1, CYP17A1, CYP2C8, CYP2D6, DEFB135, DEPP1, DHH, DNAAF6, DNAH12, DNAJB13, DNALI1, DNASE1L2, DRC5, DSG1, DST, DYNLRB2, EFCAB12, EIF3H, EME1, EXOC3L4, F7, FAM25A,
FCN3, FCRLB, FOXJ3, FUT3, FUT5, FXYD3, GABRD, GATA1, GCM1, GM2A, GOLGA6D, GOLGA8N, GPAA1, GPR22, GUCY2F, GYG2, HGFAC, HIGD2B, HOATZ, HPX, HS3ST5, HTD2, IGFBP7, IL21, IRF6,
IRX5, IWS1, IYD, KCNJ15, KLK3, KRT17, KRTAP13-4, LAMP5, LCN12, LCN15, LCN2, LDHB, LHX6, LOC124903233, LOC124906892, LTB4R2, LY6L, MCF2L, MDFIC2, MICAL3, MS4A13, MS4A5, MSGN1, MT4, MUC13,
MUC17, NDUFA8, NDUFS1, NFILZ, NHLRC4, NIM1K, NMUR1, NOG, NTRK1, ODAD1, OPRL1, OR10AG1, OR2A1, OR52A5, OVOL3, PAGE4, PARVA, PAX6, PCDHB11, PCDHGA3, PCDHGB1, PCDHGB2, PCNX3, PDZD9, PDZK1IP1,
PGA5, PHB1, PHEX, PITX1, PKP1, PLA2G12B, POPDC2, POTEI, POU3F3, PPBP, PREX2, PRR18, PRR29, PRSS57, PSMB1, PTP4A1, RAB7B, RASGRF1, RAX, RBMXL3, RD3, REC114, RETNLB, RFX6, RHCE,
RHEB, RNF183, RPP21, RPS3A, RPS6KC1, RSPO1, S100A5, S100B, SAV1, SCD5, SCG2, SCN3A, SCRT2, SDSL, SH3BGR, SIKE1, SIM1, SLC1A7, SLC38A3, SLC4A1, SLC7A13, SLC7A4, SLX1A, SLX1B, SMKR1,
SPATS1, SPEGNB, SPRR2E, SRD5A2, SULT4A1, TAF7, TASOR2, TBL1XR1, TBXT, TEX12, TF, TGM5, TIGD3, TM4SF5, TMCO1, TMEM273, TMEM88, TMIGD3, TNFRSF14, TOGARAM1, TREML1, TRPV3, TSBP1, TSPAN19, TTLL8,
TUBB1, TUFT1, UMOD, UPF2, VSIG10L2, WASF2, WNT9B, ZNF556
